# AA-62-OC45_10uM

Organism: Homo sapiens
Source: Harmonizome dataset NIBR DRUG-seq U2OS MoA Box Gene Expression Profiles
Set type: drug perturbation
Association: gene-drug perturbation associations by differential expression of gene following drug perturbation
Measurement: gene expression by RNA-seq

Dose=10uM (Novartis)

Increased expression (341):
GPX1, PHLDA2, RPL37, POLR2L, SELENOM, RPS16, C12orf57, GPX4, MFGE8, PLK3, RPLP2, UBA52, HLA-A, UPP1, NGFR, FOSB, EEF1D, RPS15, TIMP1, RPL13A, RPS11, NFKBIE, RPS5, RPLP1, RPS18,
FAU, RNASEH2A, MRPL13, SDC4, HLA-E, FSCN1, ZNF90, RPL32, RPL28, ATP6V0B, RPL18A, MAFF, DISP3, NDRG1, ESM1, GDF15, RCSD1, UBALD2, GBP5, ANAPC11, RNASEH2C, SPNS1, FDXR, TRAPPC6A, EPHA2,
RPL36, SERF2, RPS2, CST3, TMEM190, RPL35, PRR20G, SELENOW, CRTAC1, SLC30A3, PPP1R15A, UBB, RPL15, PGF, GPANK1, NATD1, RPL12, TMBIM6, MARCKSL1, IL11, HLA-B, GRN, TM4SF1, C11orf96, IFI30,
NR4A3, ITM2C, RPL3, YPEL1, RPL10A, VSTM1, SQSTM1, DYNLL2, ISG20, IER2, WDR45, DNLZ, COQ8A, FBXO32, ZNF593, KRT7, PSMB8, CBX4, AKR7A2, ZNF280A, CYSRT1, SERTAD1, NENF, MCL1, HAP1,
RPL38, NPTXR, TAGLN3, EGFL7, RSL24D1, ETV4, IDH2, CFAP57, SMIM29, POLD4, RHOF, LMF2, SNX8, C1orf122, TENT5C, PHC2, LGALS7B, INSL4, CCDC60, RPL18, ERFE, ISG15, CLEC11A, GABARAPL1, TRMT112,
ITGAM, GAA, MAP2K3, KIFC3, ORMDL2, FAM53C, FOSL1, CTHRC1, CATSPER1, FOS, NOSIP, RPS10, COPRS, NR4A1, RHEBL1, ZNF425, CEBPB, S100A13, CYTH2, TNFSF9, LBX2, NUDT8, DUSP7, EFHD2, SACK1G,
CDC42EP2, IFFO1, PIM3, EEF1AKMT4, METRNL, ARC, ARHGAP25, TMEM134, IER3, ZNF319, TSPYL2, C11orf68, DUSP2, ABTB1, LSR, PLEC, HOXD1, SPHK1, IL32, AFMID, ATF3, TPRN, APOBEC3B, LY6K, SCAND1,
PAEP, RPL8, RPL30, ARID5A, FGFR3, TAX1BP3, LCE1B, APRT, A4GALT, PRDX5, VASN, RPP21, IRF1, NME1-NME2, ACAP1, ZNF844, BTG1, PFDN5, CEBPA, DENND6B, RPS21, CHST8, PARP12, SEC14L2, ZNRD2,
MPG, TRIB1, YPEL3, ERN1, UBXN1, FBF1, LRRC41, SP6, SSR4, CRISPLD2, RPS28, CHPF, GADD45A, DAPK3, TMEM158, TXNIP, SLC66A1, ZNF296, MUC12, PLAU, CD274, GPNMB, NRIP3, WNT7A, PLXNA3,
KLF2, PLEKHO2, SCO2, EPAS1, NOP53, OLFM1, CCL3L1, HBEGF, UROS, ARL4D, HDAC5, KLF10, LHX5, DENND10, CD63, AGPAT2, FST, MCOLN1, CUL7, SYCE1L, NPC2, SCNN1D, SLC25A21, MZT2B, IL15RA,
CHMP1B, TRAF1, AVPI1, MLC1, SLC6A3, SHBG, ZMAT3, MZT2A, IER5, NBEAL1, SGK1, IL4I1, DDTL, DGAT2, HBA2, CCDC92, SFTPA2, NEDD4L, SH2D5, ARSA, SLC25A6, FAAP20, SHC1, TMEM86A, LPXN,
CKB, RPS24, SHC2, FSTL4, TP53I3, YIF1A, IBA57, TGFA, NRGN, SOD2, IFT27, GRINA, TKTL1, RAPGEF3, TSTD1, RPL27A, CLCN7, PADI4, FAM89B, SNAI1, MYL12A, CDK2AP2, ANTXR2, ZNF440, PDCD4,
IGFBP7, DUSP5, RHBDD2, PFDN6, PI4K2A, ASF1B, RYR1, ABHD14A-ACY1, MAP1LC3B, FRAT2, ZNF57, MIDN, ZNF582, EGR4, GCH1, ZC3H12A, CTSF, RORA, NTRK1, NDUFAF3, MIMS2, ARL14, BEX2, TNK2, EPS8L1,
ORAI1, F12, ETV5, RNF152, NRBP2, ZNF331, BDKRB1, THNSL2, ABHD14A, FOXP3, PSMA6, FRY, SLC16A3, GAST, TXLNA, H6PD

Decreased expression (593):
DHRS2, TUBB, TPM1, TMSB4X, HSP90AB1, ID1, ID3, RBM3, ANXA2, GNB1, ENO1, MAGED1, AP1M2, HNRNPD, GLS2, SFPQ, PDLIM1, KRT10, CRYAB, TRIM16, FAF1, RPL22L1, CTSC, EDN2, KRT75,
CLPTM1L, LANCL2, DPCD, POTEF, SUMO2, XRCC6, NPM1, TUBA1B, USP5, MCRS1, SARS2, MMP24, YBX1, RAP1GDS1, CALB2, DYNLL1, ANAPC15, DDIT4, DPP3, JPT1, MRPL48, TMEM37, IDH1, EIF4EBP1, SERPINH1,
EIPR1, HDGF, EDARADD, HSD17B4, CCT7, CAPN2, RSRC1, ATP5MC1, GSTM4, HAPLN1, PSPH, CCL26, NAA38, ANXA10, FOXS1, PCBD1, RRP36, EWSR1, L1CAM, HNRNPA2B1, PYCR1, SNRPA, PDXK, CXCL14, PCLO,
BABAM2, HSPB1, MCM3, DTYMK, CDKN3, NDUFB2, NT5C2, SNRPG, RAN, PHGDH, PTS, PTRHD1, SRP9, TBC1D5, LARP6, ANXA3, ZNF467, PSMB5, URGCP-MRPS24, PRKDC, NF2, RAB7B, NDRG3, S100A2, NTHL1,
ABLIM1, PCGF1, ACKR3, FKBP9, BEX3, NUCKS1, SCD, MN1, DNAJC8, GPC6, UQCR10, SNRPC, XPO1, CMSS1, SMARCB1, TXNDC11, STEAP3, BMP4, MTHFD1L, LCTL, EDIL3, SLC7A11, SRSF3, INPP5A, CENPM,
CENPX, SMIM7, CDK5, MTHFD2, EIF2B3, DYSF, SUOX, S100A4, SH3BP5, WNT11, PSMC3, TIAM2, ACACA, PALLD, MICOS10, EIF3C, BACE2, COMMD9, EIF4E2, ANXA6, BCAT1, RTF2, NEDD8, HNRNPA1, PAPSS1,
CPA4, PFDN1, BIRC5, TRIO, SLC6A9, ECHS1, DUS2, USP39, SPEG, CDK14, DNAJC5, CALR, ERI3, DHX9, HOXC9, NOL12, TANC2, MGST1, SRSF9, PGK1, VIM, ELAVL1, HNRNPDL, NEK6, JTB,
TIMCC, TRIP6, CA12, CLU, TSPO, ANP32E, COMMD7, NDUFAF8, ZXDB, SREBF1, KPNB1, ANP32A, CSDE1, PDE7A, PKIG, CDC20, MAP4, KCNH2, ITGAE, RPE, USP34, TXN2, EIF3I, SOX12, SMC5,
ZNF219, DDX55, SEPHS1, UQCC2, LRRC20, KRT17, KPTN, GTF2IRD1, FGF21, PLCXD1, HSPA8, FSTL1, AFF1, S100A11, UBE2E3, MORF4L1, POLR2E, NPPB, TMEM79, PKIB, MCUR1, CYB5A, LSM8, CCND2, SDC2,
NCAM1, ALKBH3, GNAS, ARHGEF10L, WARS2, AURKA, PEF1, PDIA6, KHK, MTUS1, GSTZ1, SHMT2, NFIB, ATAD5, HSPE1, PGAM4, CSE1L, RAB11FIP4, ZNF511, MRPS34, CENPN, GP6, CALM2, GLI2, EIF2S2,
MAB21L4, IDH3B, NDUFS2, FUCA2, EIF6, ANXA11, GPX8, ANAPC16, THY1, GTPBP8, HNRNPC, WDR59, MCU, SNX17, CHD4, KRTAP2-3, PRDX3, WASHC5, DCHS2, RBFOX2, HSPD1, CBX1, PSMD8, SNUPN, UMPS,
ESYT1, PIF1, EIF4G2, GLIS2, DBN1, SRGAP2, NUBP2, MRPL30, PSMB6, RHOBTB3, PGRMC2, CCT3, TSEN15, KYAT1, DCUN1D1, NAP1L1, TBC1D4, FZD2, GTF2A2, ATP2B4, CMTM8, DPEP2, CHCHD3, MELK, NUDT13,
HNRNPA3, DCBLD1, SMYD3, GPT2, PRPF31, ARL4C, NME4, ZHX3, RBX1, SSB, COX7C, SCAMP5, ERG28, KPNA2, EEF2, SPARC, RDX, UQCRH, MAP3K12, FHL2, PSMD3, NDUFB8, LMNB1, UBE2L3, STX8,
NONO, NDUFS5, CCT5, SNRPN, CAPNS1, MLLT11, HACD3, VCP, P4HA2, ATP5PB, TRMU, KTN1, CFH, TRIM14, MGST3, PET117, COA3, CDH4, HDLBP, MRPS35, REEP2, CAV1, PSRC1, ARFGEF1, GTF2H2,
CNN3, ELOVL6, MOB3B, CADM4, C20orf96, SETDB1, HSPBP1, PSMA4, RTCB, RAB15, MAP3K20, SLC25A23, MTMR2, TEAD1, HIGD2A, PARD3, SRFBP1, GTF2F2, NTM, DKK3, CCNA2, CHD1, COL16A1, SLC25A10, CAMK2G,
PPME1, RARRES2, SVBP, FBXO44, PRELID1, MZF1, SEPTIN11, MRPL14, STARD3NL, TOMM5, ADNP, PCDHB16, KIAA0319L, SMARCA4, PFN1, PRPF8, MRFAP1, COX7B, PMEPA1, ATP5PF, TMEM106B, NUDT15, PSMA7, HIGD1A, TRIM3,
GTF3A, TUB, GSE1, SRSF7, KCTD3, PSAT1, SKA1, PHETA2, FAM162A, PFDN2, YWHAE, TMEM123, JUND, LAYN, SOAT1, LSM14B, ITSN1, TOMM40L, FOXO6, TMEM126A, SLC40A1, NREP, SPAG7, LYPD1, KIF18B,
DELE1, ARFGAP3, DPYSL2, MRPL18, SNX6, HSPA5, TUT4, DNMT1, EFTUD2, DCBLD2, UBE2V2, CCBE1, ZNF83, RARG, HMGN3, ST6GALNAC5, TSPAN9, KLK6, CFDP1, CKAP4, ZKSCAN2, SYTL4, STK11IP, SALL2, PHF6,
FADS2, LIMS1, ASPH, SRP14, PPIL1, SSNA1, STOML2, FARP1, ARL3, KDELR2, CALD1, ASIC1, C1orf53, ADGRL1, DBI, RING1, SEMA3E, DCTN6, LIFR, CASK, INTS9, ZNF692, PPP4R1, PDLIM2, AKIP1,
TRO, DNAL1, MYL2, MTA3, DDX17, DHX15, HSH2D, ILF2, COPS6, STAMBP, CHAC1, LDHA, STRBP, LMCD1, LRRC4C, ANP32B, FHOD1, RASA4B, CAMK2D, PEX2, VLDLR, ERCC6L, GSTA4, SLC6A4, AGPS,
ZFP64, AP1M1, TLN2, USP1, ASAH1, TFRC, CEBPG, SLC29A2, ZNF580, CCNB1, IRS1, TGFB2, CLSTN3, DHODH, ABCB7, GNB1L, BMERB1, DPH5, HNRNPK, SPSB2, RB1, RBP1, SNX24, COL1A1, EPB41L3,
CREB1, CDK5RAP2, RABEPK, DYNLT1, CRYZL1, DBF4, NME1, C6orf15, ARTN, TMEM43, PRNP, APEX1, SFXN5, ERBB2, DYRK4, HUWE1, PLPP4, LHPP, PTGR1, C22orf39, NRG1, SLC1A3, ZMYM3, MKKS, COG7,
LRP6, LRSAM1, GBE1, SF3B2, NKAPD1, ATP5MC3, HR, ADSL, FIS1, KIF13A, DIS3L, RTN4IP1, KRT14, XPO7, N4BP2L2, USP21, MYCBP, PTPRG, TMEM44, TUBG1, COPS4, LOC102724560, PDAP1, HNRNPH2, SPIDR,
NDUFB10, NUAK1, RNF187, SERPINB6, WFS1, MRPL42, PFAS, ZNF148, NOVA2, GMDS, IFT52, STAU2, MRPL54, TFDP1, RASSF4, ANKRD27, TCEAL1, ALDH3A2
